Set: CPC007 A375 24H-BRD-K60870698-10.0
Species: Homo sapiens
Database: Enrichr library LINCS L1000 Chem Pert
Set type: genes differentially expressed after treatment with a drug or compound
Resource: https://clue.io/

Up-regulated or higher (195):
MTHFD2 MAU2 LOX NOTCH1 CLEC16A ALG8 BAIAP2 HIGD2A CALM3 NOSIP CLN8 AVP AKAP8L HSP90B1 TGFB2 ALDH3A2 TBC1D1 ADCY2 PTPRF PAX4 NPY CALU COL1A1 MPC2 CDC14A
HNF4G MARS1 APEH HLF ARHGEF3 LAMB4 CMAS CXCL10 CD44 KIF18B EDA BSPRY NPHP4 LDB1 OGFOD3 MPIG6B PNLIPRP2 BIRC2 CTBP2 MAGOHB BAP1 SLC27A3 NAXD AP2S1 CD300A
UBE2C CEP76 OAT TCP11L1 VWA7 ATP2A3 GPR65 AKR1B1 DYRK1B CHD1L PMP22 HLA-F-AS1 TLCD3A PPP1CC CBX3 GJB3 P4HA2 PMPCA BNIP3 CRELD2 ZNF10 MELK HHLA1 HSPH1 PPFIBP1
HNRNPAB RARB ST3GAL6 CTRB2 STAT3 KHDRBS3 ODR4 JPT2 CACNA1G GPR22 ISYNA1 PKLR SLC5A6 DIP2A HEMK1 ACOX3 AKT1 HIGD1B ITGB5 SPEN GAPDH GOLGA1 CHMP6 UTP14A TAFAZZIN
ARMC1 DLGAP2 EI24 ABCA4 INF2 LDAH GTF2E2 ANXA4 CCR9 IQCH ZNF512B BCL10 ZNF586 TCERG1 ATXN2L UBQLN2 ANKMY1 FAM174C DAP ADRA1A ADAMTS7 HUS1 KAT7 PAGR1 CCL25
NR0B1 PRPF18 CYP4A11 MRPL11 EHD1 NPBWR2 PLCE1 ATAD2 BZW1 AGO2 GTF2H3 CCND1 LAP3 FLJ42627 ARHGAP35 FOXC2 DCAF11 CCDC59 TBC1D9B NREP DICER1 ELF5 RHOV EPS8 IL16
COLGALT2 C11orf71 RAD50 ITGB3 CCND2 CCKBR AQP1 CEP57 NKAPD1 ABR GUF1 HINT1 CETN1 NRIP3 NUDT21 APOE IGHM HOMER2 GHR BRD3OS PTK2B NR2F6 NR0B2 EPOR SIRT3
AASS DDX39A PRCP PRY CEP104 CPD REG1CP C5 ERG EDEM3 CDKN2D AURKA ARHGAP28 CA12 DERA APOO TAF1A GRN CCDC6 WASHC3

Down-regulated or lower (178):
ABCC3, ABHD2, ACBD3, ACOT7, ACSBG1, ACTR5, ADAMTS2, ADCY2, ADD3, ADGRB3, ADO, AKAP1, AKAP10, AKR1C1, ALDH1A2, ALDH6A1, ALDOB, ANXA2P3, AP4S1, APAF1, APPBP2, AREG, ARHGAP25, ARID1A, ASB1,
ASS1, ATF7IP, ATP5F1C, ATP5MG, ATP5MJ, ATP8B2, ATRAID, B4GALT2, BABAM2, BCAT1, BCLAF1, BEND5, BIRC5, BNC1, BRIX1, C2CD2, CABP1, CACNA1I, CAPNS1, CAPRIN1, CAPRIN2, CAPZA1, CASKIN2, CASP2, CBLB,
CCDC33, CCDC40, CCL22, CD69, CD84, CD86, CDC42BPA, CDH18, CDK10, CDKL5, CDX1, CEACAM5, CEP57, CHIC2, CHL1, CHRNE, CLDN18, CLIC4, CLN3, CNTFR, CNTNAP1, COL10A1, COPB2, COPE, CPSF7,
CRISP3, CRNN, CROCCP3, CRYZ, CSNK2A1, CSPG4, CTAG2, CTNNA1, CYFIP2, CYLD, CYP1A1, DAG1, DAXX, DDR2, DEGS1, DICER1, DLD, DNPH1, EBP, ECEL1, EFNA4, EGFR, ELF4, ELMO1, EVA1B,
EYA2, FAM149B1, FAM50A, FERMT2, FOXO3, FPGT, FRMPD4, FXYD6, GAS2, GCAT, GFI1B, GINS2, GMNN, GP2, GRIN1, GTF2A1, H2AC8, H2AZ2, H2BC8, HACD3, HCN2, HFE, HGF, HIF1A, HOOK1,
HOXB6, HOXB8, HR44, HS3ST1, HTR3A, IFRD1, ILRUN, ITGAE, KCND3, KCNK15, KCNN2, KDSR, KIFBP, KIT, LILRA6, LSR, METTL4, NFIL3, NIBAN1, NISCH, NPRL2, NPRL3, NTRK2, NUMA1, OXCT1,
PCM1, PEBP1, PIGB, PLXNC1, POU4F3, PPIG, PPP1R13B, PRKACA, PRKACB, PRKCI, PRSS23, PRUNE1, PTPN1, RADX, RETREG2, RPAP1, RPL23AP7, SESN1, SKP1, SLITRK2, STAT5B, SYNRG, TBC1D9, TJP1, TOP2A,
UBE2L6, ZMYM2, ZNHIT6
